BRD-A02481876_Importazole_MCF7_24.0_h_60.0_um
Homo sapiens, Harmonizome dataset LINCS L1000 CMAP Signatures of Differentially Expressed Genes for Small Molecules

Set type: small molecule perturbation
Association: gene-small molecule associations by differential expression of gene following small molecule perturbation
Measurement: gene expression by L1000 assay

Increased expression (170):
1060P11.3 ABHD4 ADORA2B ANGPTL2 APOBEC3G AREG ARG2 ARL4C ATF3 BBLN BGN BHLHE40 BIK BMP2 BSG BTG2 BTG3 CADM1 CAVIN1 CCL5 CCL8 CCN1 CCN2 CD24 CD44
CD52 CD74 CD9 CDC42EP3 CDKN1A CES2 CHGB CLC CLEC11A COL6A1 COL6A2 CPE CTSK CXCL13 CXCL9 CXCR4 CYBRD1 DDIT4 DLX2 DMPK DSP DUSP1 DUSP4 DUSP5 ECM1
EDEM1 EGR1 EGR2 EMP3 ENO2 EPAS1 EPHA2 EPHX1 ETHE1 ETS2 FERMT1 FLNA FOS FOSB FOSL1 FSCN1 GADD45A GATA6 GEM GUK1 H1-2 H2BC21 HBB HBEGF HLA-B
HOPX HSPA6 ID1 ID2 ID3 IER3 IER5 IGFBP2 INSM1 ISG15 ITGA3 JAG1 JUNB KCTD13 KCTD5 KDM6B KLF10 KLF4 KRT16 LAMP3 LIF LMNA LSR MAFB MAFF
MAGEA3 MFAP5 MICAL1 MICAL2 MIR22HG MMP12 MMP19 MSN MT1E MT1G NDRG1 NELL2 NFKBIA NPTX2 NR4A1 NR4A2 NR4A3 NT5E PAEP PDLIM3 PDLIM7 PELI1 PERP PHLDA1 PHLDA2
PLAU PLVAP PMAIP1 POSTN PPP1R15A PRNP PTGER4 PTPRO R3HDM4 RALGDS RAMP1 RELB RGCC RNASE1 S100A2 SAT1 SDC4 SERPINB5 SFN SIK1 SLC6A8 SLCO4A1 SNAI2 SOX9 SST
TDO2 TGFA TGFB1I1 THY1 TKTL1 TMEM158 TMEM45A TMSB15A TNFAIP3 TPP1 TRIB1 VAMP1 VDR VEGFA WDR45 YIPF3 ZBED2 ZDHHC11 ZFP36 ZNF331

Decreased expression (217):
ADAM10, ADNP, AKAP7, AKR1B10, AKR1C1, AKR1C2, AKR1C3, AMD1, ARFGEF1, ARID1A, ARID4B, ARL6IP5, ASCC3, ASF1A, ASPM, ASRGL1, ATAD2, ATF6, ATP5F1C, AURKA, B3GALNT1, B3GNT1, BARD1, BAZ2B, BBX,
BCLAF1, BDH1, BLM, BMPR1A, BRCA1, BRIP1, BUB1, C2CD5, CA12, CASK, CCNA2, CD58, CDC123, CDC25A, CDK19, CDKN3, CENPA, CENPF, CEP350, CFI, CLINT1, CLTC, CNOT4, COG5, COIL,
CP, CSE1L, DAG1, DCPH1, DDX10, DHTKD1, DLD, DLG1, DLGAP5, DNAJC12, DYRK1A, ECD, EFCAB11, ELOVL2, ELOVL6, EMP2, ERBIN, ESR1, FANCI, G3BP1, GATA3, GDI2, GMDS, HAT1, HEY2,
HLTF, HNRNPA2B1, HSPA8, IGF1R, INPP4B, INTS3, IRX5, JARID2, KAT6B, KIAA0485, KPNA2, KPNB1, KYNU, LAMC1, LARP4B, LIMS1, LMNB1, LMO2, LRBA, LRIG1, MAP2K6, MBNL1, MBNL2, MCM10, MCM3,
MEGF9, MELK, MET, MKI67, MPZL1, MREG, MRTFB, MSH2, MSRB2, MTREX, MUC1, MYB, MYH10, NBN, NCOA3, NHERF1, NMD3, NME4, NMI, NNT, NOL11, NOTCH2, NOTCH2NLA, NPY1R, NR2F2,
NR2F6, NRIP1, NUP85, OXTR, PBK, PCLAF, PCMT1, PDS5A, PDSS2, PEX3, PIK3C2B, PIK3R1, PIP4K2A, PITRM1, PLAC8, PLCB1, PLCB4, PLK4, PLOD2, PPP1R12A, PPP3CA, PRC1, PROM1, PRP4K, PRRC2C,
PRSS23, PTK2, PUDP, PUM2, RACGAP1, RBBP4, REV3L, RREB1, SCAF8, SCYL3, SEPHS1, SERPINA3, SFPQ, SHOC2, SLC15A2, SLC26A2, SLC2A10, SMARCC1, SMC4, SNX1, SORL1, SOX4, SPDEF, SPTBN1, SPTLC2,
ST7, STX7, SYNCRIP, TACSTD2, TASOR, TASOR2, TBC1D4, TBL1X, TCF12, TCN1, TFPI, TIAM1, TLE1, TLK1, TMEM135, TMPO, TOP2A, TOP2B, TPD52L1, TRPS1, TSEN2, TSKU, TSPYL5, TTK, TUBB,
TXNDC9, UBE3C, UBL3, UPF2, USP34, USP6NL, USP9X, VRK1, WFDC2, XBP1, XPO1, YWHAE, ZC3H13, ZC3H4, ZMYND11, ZMYND8, ZWILCH
